LINC00517-ASO_G0259091_01-DEGs
Homo sapiens, Enrichr library FANTOM6 lncRNA KD DEGs

Set type: genes differentially expressed after knockdown, knockout, mutation or overexpression of the named gene
Resource: https://fantom.gsc.riken.jp/6/

Up-regulated or higher (138):
A1BG-AS1, ABCB9, ACTMAP, ACTR6, ADH5, AGA, ALDH1A2, ALDH1A3, ATP6V1E1, BBS10, BCLAF1, BDH2, BTG1, BTN2A2, CABYR, CBR4, CCPG1, CCT3, CDK2AP1, CHM, COLEC10, COPS2, COSMOC, CUL4B, CYB5D1,
DANCR, DCN, DIO2, DUSP10, EEF1G, EIF2S3, EIF3E, EIF3L, EIF4EBP3, EPS8L2, ERLIN2, ESD, F2RL1, FAABTP, FAM20A, GBA1, GCHFR, GNPDA2, GPRC5A, HLA-F, HNRNPA1, HNRNPD-DT, HSD17B11, HSH2D, HSP90AA1,
HSPA1B, HSPA8, ICAM1, ID4, IMPDH2, JUP, KCNJ8, KYNU, LINC01619, LINC02432, LINC02491, LOC93622, LPAR2, LTA4H, LYL1, LYPD1, MAMDC4, MCRS1, MIR4449, MOSPD2, MRPL10, MT1X, N4BP2L1, NAALADL1, NAMPT,
NME3, NPB, NPC2, NR2F1, NUDT5, PIGP, PLP2, POLR2B, PRKAG1, PSMB4, PTGER4, PTGR1, PTMAP5, RABGGTA, RETSAT, RNU1-39P, RPL10AP9, RPL12, RPL13AP5, RPL23, RPL24, RPL26P27, RPL27, RPL39, RPL4,
RPL4P4, RPS29, RPS6, RTL5, SECTM1, SELENOP, SIX2, SLC24A1, SNHG1, SNORA26, SPAG1, TCAIM, TLCD1, TLCD2, TMEM107, TMEM191A, TMEM68, TMEM69, TRIM13, TRIQK, TSNAX, TSSC2, TUBB1, TWF2-DT, TXN,
TYSND1, TYW3, UBLCP1, UCP2, VPS9D1-AS1, WBP2, WDR48, WNT2, ZBED3, ZDHHC12, ZFAND4, ZMAT2, ZNF185

Down-regulated or lower (373):
ABCB4, ABHD5, ACAD10, ACADVL, ADARB1, ADGRB2, ADPGK, AGRN, AHI1, AKAP9, AKNA, ALMS1, ALS2CL, APBB2, AR, AREL1, ARHGAP10, ARL5A, ARMH3, ATF6, ATG10, ATP1A1-AS1, ATP6V1C1, ATRX, ATXN7,
AUTS2, B3GLCT, B9D1, BBS5, BCL2, BICD1, BIRC6, BMERB1, BMPER, BUD13, C12orf75-AS1, C15orf40, CACNA1C-IT2, CACNA2D3, CAMKMT, CAPN5, CCBE1, CCDC152, CCDC183-AS1, CCDC50, CD82, CDH13, CDK6, CDYL2, CEP63,
CHIC1, CHMP6, CHRM3, CHST11, CLCN5, CLEC2D, CLHC1, CMSS1, CNIH3, CNTLN, CNTN3, COG3, COG5, COG7, COL13A1, COMMD10, COP1, COQ5, CRACR2A, CREBBP, CROCCP2, CSDC2, CSRNP1, CTCF, CTPS2,
CUEDC1, CUL9, DAAM2, DACT3, DCAF11, DDX11, DDX60L, DENND2B, DGKH, DHX16, DIAPH2, DICER1, DIP2C, DISC1, DNAJC15, DNM1, DOCK4, DPY19L2, DST, DYRK1A, DYRK4, DZIP3, E2F5, EFCAB11, EIF2AK4,
ELFN2, ELMOD1, ENAH, ERMP1, ERRFI1, EVC, EXOG, F3, FAM133B, FAM135A, FAR1, FARS2, FBN2, FBXO25, FBXW11, FDX1, FERMT2, FGF13, FGFR1, FITM2, FMNL2, FMNL3, FSIP2-AS2, FTO, FTX,
FYN, GAB1, GALC, GALE, GANC, GAS1RR, GDAP1, GEN1, GINS1, GLI1, GMDS-DT, GMFB, GOLGA8A, GPR3, GPSM3, GRAMD1B, GRAMD1C, GRK5, GUSBP9, GYG2P1, HCG18, HIF3A, HSPA12A, HSPB3, HTT,
ICA1L, IFFO2, IFT43, IGF1R, INKA1, INPP5B, INTS15, INVS, IRAK1BP1, IRAK3, ITFG1, ITGA9-AS1, ITGBL1, KANSL3, KCNMA1, KCNQ3, KDM6A, KIAA1671, KIFAP3, KLF7, KLHDC1, KNL1, KNTC1, LARGE1, LCORL,
LFNG, LINC00517, LINC00578, LINC01265, LINC01278, LINC01535, LINC03009, LOC100130691, LOC100996437, LOXL1-AS1, LPP, LRIG1, LYST, MACROD2, MAGI1, MAML2, MAML3, MAP2K4, MAP3K4, MAP3K7CL, MAP4K3-DT, MAP4K4, MARK3, MBLAC2, MBOAT2,
MEF2C, MIAT, MINDY4, MIR193A, MIR199A2, MMS19, MPDZ, MRTFA, MSC-AS1, MSI2, MSRA, MSRB2, MTAP, MTCH2, MTMR1, MTND6P22, MYCBP2, MYO10, MYO9A, N4BP2, NAV1, NBAS, NBEA, NBEAL1, NCOA1,
NCOA2, NEMF, NFIA, NGF, NHS, NHSL2, NINL, NPHP1, NSRP1, NTNG2, NUAK2, PALS2, PAN2, PAPPA, PARD3B, PATJ, PDE7A, PDE9A, PDZRN3, PEAK1, PEAR1, PEX11B, PHACTR1, PIGBOS1, PIP4P2,
PKP4, POLR3B, POU2F2, PPP2R3A, PPP4R1, PRDX6-AS1, PRH1-TAS2R14, PRKCE, PRKD1, PRPF3, PRR4, PTGIR, PTPN14, PTPRE, PVT1, RAB28, RABGAP1L, RAD51B, RAE1, RAPGEF6, RASAL2, RFX2, RGS20, RHBDL2, RHOT1,
RIC1, RNF180, RORA, RPGR, RTKN2, RUSF1, SAMD4A, SATB2, SBSN, SCAP, SCN5A, SCN8A, SDSL, SEC24B, SEPSECS, SETD2, SH3PXD2B, SLC38A10, SLC38A11, SLC7A5P1, SLC7A6, SMG7, SNHG10, SNHG33, SNX29,
SPG11, SPIRE1, SPRED3, SPRY4-AS1, SRR, ST3GAL3, ST3GAL5, STARD3NL, STRA6, STT3A, STX3, SUDS3, SYNE2, SYNPO2, TANC2, TCF7, TCHP, TENM4, TET2, TMEM168, TMEM254, TMEM51, TMEM63A, TMEM87A, TMTC2,
TNKS2, TNS1, TOM1L2, TRAF3IP2-AS1, TRIM66, TRMT2B, TRRAP, TTC17, TTC7A, TTLL11, UBE4B, UBR4, UBXN11, UGGT2, ULK4, USP30, VGLL4, WDFY2, WDPCP, WDR7, WHRN, WNK4, WWOX, WWP1, WWP2,
XAF1, XG, XRRA1, ZBTB20, ZC3H12B, ZC3H7B, ZDHHC13, ZDHHC21, ZEB1, ZFPM2, ZFYVE27, ZNF362, ZNF407, ZNF529, ZNF536, ZNF575, ZNF594-DT, ZNF609, ZNF613, ZNF710, ZNF839, ZSWIM6, ZZZ3
